Gene set: Isocorydine_NCI-H23
Species: Homo sapiens
Database: Harmonizome dataset Tahoe Therapeutics Tahoe 100M Perturbation Atlas
Description: Isocorydine perturbation in NCI-H23 cell line (Tahoe Therapeutics)
Set type: drug perturbation
Association: gene-drug perturbation associations by differential expression of gene following drug perturbation
Measurement: gene expression by RNA-seq

Increased expression (100):
- AKAP12 (A-kinase anchoring protein 12)
- TPM3 (tropomyosin 3)
- SLC2A3 (solute carrier family 2 member 3)
- HERC4 (HECT and RLD domain containing E3 ubiquitin protein ligase 4)
- ERRFI1 (ERBB receptor feedback inhibitor 1)
- RAB7A (RAB7A, member RAS oncogene family)
- HIVEP2 (HIVEP zinc finger 2)
- TXNRD1 (thioredoxin reductase 1)
- KPNA4 (karyopherin subunit alpha 4)
- ATP11A (ATPase phospholipid transporting 11A)
- ELL2 (elongation factor for RNA polymerase II 2)
- KLF7 (KLF transcription factor 7)
- COPA (coat protein complex I subunit alpha)
- RTN4 (reticulon 4)
- NFAT5 (nuclear factor of activated T cells 5)
- SFPQ (splicing factor proline and glutamine rich)
- TMEM41B (transmembrane protein 41B)
- GRAMD1B (GRAM domain containing 1B)
- EGR1 (early growth response 1)
- POLR2A (RNA polymerase II subunit A)
- VMP1 (vacuole membrane protein 1)
- P4HB (prolyl 4-hydroxylase subunit beta)
- AKAP9 (A-kinase anchoring protein 9)
- MARCHF4 (membrane associated ring-CH-type finger 4)
- MSN (moesin)
- ARID1A (AT-rich interaction domain 1A)
- EEF1A1 (eukaryotic translation elongation factor 1 alpha 1)
- LATS2 (large tumor suppressor kinase 2)
- SMURF2 (SMAD specific E3 ubiquitin protein ligase 2)
- ABL2 (ABL proto-oncogene 2, non-receptor tyrosine kinase)
- KLF6 (KLF transcription factor 6)
- STAT3 (signal transducer and activator of transcription 3)
- PHLDA1 (pleckstrin homology like domain family A member 1)
- MEF2D (myocyte enhancer factor 2D)
- DOCK5 (dedicator of cytokinesis 5)
- EXT1 (exostosin glycosyltransferase 1)
- HNRNPA1 (heterogeneous nuclear ribonucleoprotein A1)
- UBAP2L (ubiquitin associated protein 2 like)
- KDM6B (lysine demethylase 6B)
- RABGEF1 (RAB guanine nucleotide exchange factor 1)
- NR4A1 (nuclear receptor subfamily 4 group A member 1)
- SPRED2 (sprouty related EVH1 domain containing 2)
- BRD2 (bromodomain containing 2)
- ACTN1 (actinin alpha 1)
- CSNK1A1 (casein kinase 1 alpha 1)
- CAMTA1 (calmodulin binding transcription activator 1)
- CTTNBP2NL (CTTNBP2 N-terminal like)
- SNAP25 (synaptosome associated protein 25)
- CALU (calumenin)
- TLN1 (talin 1)
- EIF2AK3 (eukaryotic translation initiation factor 2 alpha kinase 3)
- OGT (O-linked N-acetylglucosamine (GlcNAc) transferase)
- CTTN (cortactin)
- MYH9 (myosin heavy chain 9)
- PTPRF (protein tyrosine phosphatase receptor type F)
- R3HDM2 (R3H domain containing 2)
- BRD4 (bromodomain containing 4)
- IFI6 (interferon alpha inducible protein 6)
- GFPT1 (glutamine--fructose-6-phosphate transaminase 1)
- USP36 (ubiquitin specific peptidase 36)
- NR4A3 (nuclear receptor subfamily 4 group A member 3)
- ADAM17 (ADAM metallopeptidase domain 17)
- CRY1 (cryptochrome circadian regulator 1)
- GSE1 (Gse1 coiled-coil protein)
- SHB (SH2 domain containing adaptor protein B)
- GOLGA3 (golgin A3)
- UBE2D3 (ubiquitin conjugating enzyme E2 D3)
- ATXN2 (ataxin 2)
- DIDO1 (death inducer-obliterator 1)
- PCBP2 (poly(rC) binding protein 2)
- KIF1A (kinesin family member 1A)
- TBC1D23 (TBC1 domain family member 23)
- AHCYL1 (adenosylhomocysteinase like 1)
- EEF2 (eukaryotic translation elongation factor 2)
- GATAD2B (GATA zinc finger domain containing 2B)
- MAP3K14 (mitogen-activated protein kinase kinase kinase 14)
- RUSC2 (RUN and SH3 domain containing 2)
- IGF2 (insulin like growth factor 2)
- GOLGB1 (golgin B1)
- BCAR3 (BCAR3 adaptor protein, NSP family member)
- EIF4B (eukaryotic translation initiation factor 4B)
- PTPRN2 (protein tyrosine phosphatase receptor type N2)
- RRP12 (ribosomal RNA processing 12 homolog)
- SND1 (staphylococcal nuclease and tudor domain containing 1)
- PUM1 (pumilio RNA binding family member 1)
- NAMPT (nicotinamide phosphoribosyltransferase)
- ARPC2 (actin related protein 2/3 complex subunit 2)
- RFFL (ring finger and FYVE like domain containing E3 ubiquitin protein ligase)
- RUNX1 (RUNX family transcription factor 1)
- SEC31A (SEC31 homolog A, COPII component)
- GANAB (glucosidase II alpha subunit)
- BTBD10 (BTB domain containing 10)
- CDK17 (cyclin dependent kinase 17)
- HSPA9 (heat shock protein family A (Hsp70) member 9)
- NDEL1 (nudE neurodevelopment protein 1 like 1)
- DCAF8 (DDB1 and CUL4 associated factor 8)
- GNAI3 (G protein subunit alpha i3)
- LAMC1 (laminin subunit gamma 1)
- PABPC1 (poly(A) binding protein cytoplasmic 1)
- STK4 (serine/threonine kinase 4)

Decreased expression (100):
IMMP2L, GAPDH, HSPA5, PTMA, ITPR2, RAD51B, HSP90B1, HSP90AB1, HSP90AA1, HMGA2, TAS2R14, CCT4, TMSB10, PRKDC, MTHFD1L, TANC2, VIM, EXOC4, RYR3, RIMS2, TOP2A, NPM1, ASAP1, NCOA7, BBX,
PRELID2, GNAS, TPI1, TFPI2, ATRX, NAP1L1, ACTG1, PHIP, ATXN1, HSPD1, CENPF, RPS24, EFNA5, RPL12, SMC4, KCNQ5, RSF1, ZBTB20, CALM2, H1-0, AEBP2, PRH1, AHNAK, FMN1, SLC25A36,
RPLP1, THSD4, TBC1D5, SMCHD1, DNAH14, YWHAB, EIF4A1, RPLP0, USP34, VDAC1, DEK, WWOX, STYK1, ARL6IP1, LUC7L3, THOC2, PTGES3, NUCKS1, CD2AP, RYK, RAD21, PDE4D, DIAPH2, SDK1, UBR5,
KIAA1328, ANP32E, EML4, DDX17, DIAPH3, AGAP1, SEPTIN7, LDHB, CBX3, DENND1A, TPX2, LRPPRC, ENOSF1, TUBB, COMMD10, YWHAE, SYNE2, CACNA2D1, EIF5B, EIF1, ASPM, SSB, NEK10, SGO2, ANKRD12
